28d ROT
Rattus norvegicus, Enrichr library TG GATES 2020

Set type: genes differentially expressed in rat or human cells and tissues after a compound
Resource: https://toxico.nibiohn.go.jp/english/

Genes (105):
Hbb-b1, Igfbp2, Bub1, Nrbp2, Usp2, Ednra, Cmya5, Ltc4s, Slc9a9, Pbk, Cmtm6, Slc6a6, Slc46a1, Ephx2, Tap1, Rgs3, Pla2g2a, Cdc20, Mest, Idi1, Eif4ebp3, Cd5l, Sat2, Apoa1, Kif11,
RT1-Db1, Rdx, Stambpl1, LOC100911030, Gbp7, Acot2, Stac3, RT1-CE1, Prkcb, Tent5c, Slc22a8, Fabp4, Cdkn3, Acss2, Top2a, Ptgis, Akr7a3, LOC102553917, Duoxa1, Itgb2, PLAC9A, Rt1-ec2, Vnn1, Aldh1a1, Hmgcr,
Lmnb1, Tpd52l1, Gzma, Tfrc, Glyatl2, Chn2, Hsd17b7, Ube2c, Arid5b, Exph5, Arsb, Acmsd, LOC501038, Hopx, Ugt2b34l1, Edem1, Egr1, Snx8, Psmb8, Stk24, Gimap4, Slc1a3, Slc4a4, Vegfb, Kif20a,
Ect2, Ly6e, Cd63, Ccl6, St6galnac4, Scrn1, LOC100910558, Plscr1, Ifit3, Slfn3, Slc15a3, Pter, Elovl5, Ccnb2, Pclaf, Lgals3bp, LOC100910237, Spink1, Bdh2, Slc22a5, Tsku, Mx1, Fam149a, Smoc1, Lepr,
Nupr1, Cdk1, Alas2, Oas1a, Letm1
